# LJP006 BT20 24H-AZD-8055-1.11

Organism: Homo sapiens
Source: Enrichr library LINCS L1000 Chem Pert
Set type: genes differentially expressed after treatment with a drug or compound
Resource: https://clue.io/

Up-regulated or higher (124):
DST, RBM47, EFS, AKAP9, SRGN, NBR1, PILRB, CDKN1B, AMOTL2, BCAM, CTSH, MAFF, TIMP2, CALCOCO1, RANBP2, RNASE4, APLP2, RGL2, IGBP1, HCLS1, RAB31, SORL1, TAX1BP1, VCAN, MAGEA3,
ANK3, TGIF1, VPS41, LXN, EGFR, BACE2, GAB2, PLXNB2, LGALS8, TGFBI, TRAPPC6A, SOX4, PSAP, NEAT1, LBH, HNMT, INHBB, OBSL1, CCNG2, VAT1, ERBB3, MET, SMAD3, KIZ, CD46,
MAN2B1, AAMDC, MAGEA6, GLUL, TNFSF10, TUG1, LAMP2, USP34, EXOC1, PGGHG, CEACAM6, DNAJB2, SOS2, ADA2, SEMA4C, STAT6, ALG13, RTN2, ABHD4, MLPH, CPD, CSF1R, HMOX1, MVP, YPEL5,
SNHG32, N4BP2L1, FOXO4, SUN2, GATAD1, SPG11, NOP53, RSRP1, SLC2A10, GABARAPL1, KDM3A, CYTH1, ALDH3B1, TPP1, CTDSP2, IGF1R, CD1E, CD55, GRN, CAST, NPC2, CST1, TNS3, BTG1, NEK9,
KLHDC2, ENGASE, HBP1, ORAI3, H2AC25, CTBS, TSPAN4, DEFB1, CETN3, TCN1, EVI2B, IVNS1ABP, AZGP1, ST6GAL1, GM2A, SCGB1D2, EVI2A, CNPY3, DKFZP586I1420, MYRF, SELENOP, SH3BP4, CDH11, HSPA1A

Down-regulated or lower (111):
- ACAT2 (acetyl-CoA acetyltransferase 2)
- AK4 (adenylate kinase 4)
- AKR1B10 (aldo-keto reductase family 1 member B10)
- AKR1C3 (aldo-keto reductase family 1 member C3)
- ALDH1A1 (aldehyde dehydrogenase 1 family member A1)
- AMD1 (adenosylmethionine decarboxylase 1)
- ATF5 (activating transcription factor 5)
- BMP2 (bone morphogenetic protein 2)
- BNIP3 (BCL2 interacting protein 3)
- C1QBP (complement C1q binding protein)
- CA2 (carbonic anhydrase 2)
- CCNE2 (cyclin E2)
- CD36 (CD36 molecule (CD36 blood group))
- CDC25A (cell division cycle 25A)
- CDC45 (cell division cycle 45)
- CDC6 (cell division cycle 6)
- CDK2AP1 (cyclin dependent kinase 2 associated protein 1)
- CHCHD3 (coiled-coil-helix-coiled-coil-helix domain containing 3)
- CILP (cartilage intermediate layer protein)
- COL5A1 (collagen type V alpha 1 chain)
- CSE1L (chromosome segregation 1 like)
- CYCS (cytochrome c, somatic)
- CYP1B1 (cytochrome P450 family 1 subfamily B member 1)
- CYP2C18 (cytochrome P450 family 2 subfamily C member 18)
- DDIT4 (DNA damage inducible transcript 4)
- DTL (denticleless E3 ubiquitin protein ligase adapter)
- EBP (EBP cholestenol delta-isomerase)
- EI24 (EI24 autophagy associated transmembrane protein)
- EIF5A (eukaryotic translation initiation factor 5A)
- ENO1 (enolase 1)
- FABP1 (fatty acid binding protein 1)
- FADS1 (fatty acid desaturase 1)
- FEN1 (flap structure-specific endonuclease 1)
- FHL1 (four and a half LIM domains 1)
- GAL (galanin and GMAP prepropeptide)
- GINS1 (GINS complex subunit 1)
- GINS2 (GINS complex subunit 2)
- GSTM3 (glutathione S-transferase mu 3)
- H4C3 (H4 clustered histone 3)
- HBS1L (HBS1 like translational GTPase)
- HELLS (helicase, lymphoid specific)
- HIGD1A (HIG1 hypoxia inducible domain family member 1A)
- ICMT (isoprenylcysteine carboxyl methyltransferase)
- IFRD2 (interferon related developmental regulator 2)
- IGFBP2 (insulin like growth factor binding protein 2)
- IGFBP5 (insulin like growth factor binding protein 5)
- KLF4 (KLF transcription factor 4)
- LRRC59 (leucine rich repeat containing 59)
- MAK16 (MAK16 homolog)
- MALL (mal, T cell differentiation protein like)
- MCAM (melanoma cell adhesion molecule)
- MCM10 (minichromosome maintenance 10 replication initiation factor)
- MCM3 (minichromosome maintenance complex component 3)
- MCM4 (minichromosome maintenance complex component 4)
- MMP12 (matrix metallopeptidase 12)
- MRPL12 (mitochondrial ribosomal protein L12)
- MRTO4 (MRT4 homolog, ribosome maturation factor)
- MTCH2 (mitochondrial carrier 2)
- MYBL2 (MYB proto-oncogene like 2)
- NME1 (NME/NM23 nucleoside diphosphate kinase 1)
- NTRK2 (neurotrophic receptor tyrosine kinase 2)
- PCDH9 (protocadherin 9)
- PDLIM3 (PDZ and LIM domain 3)
- PEX3 (peroxisomal biogenesis factor 3)
- PGM1 (phosphoglucomutase 1)
- PLOD2 (procollagen-lysine,2-oxoglutarate 5-dioxygenase 2)
- PNP (purine nucleoside phosphorylase)
- POLE2 (DNA polymerase epsilon 2, accessory subunit)
- PPARG (peroxisome proliferator activated receptor gamma)
- PPP1R1A (protein phosphatase 1 regulatory inhibitor subunit 1A)
- PPP1R3C (protein phosphatase 1 regulatory subunit 3C)
- PPP3CA (protein phosphatase 3 catalytic subunit alpha)
- PRMT1 (protein arginine methyltransferase 1)
- PRPF4 (pre-mRNA splicing tri-snRNP complex factor PRPF4)
- PSMC3 (proteasome 26S subunit, ATPase 3)
- RANBP1 (RAN binding protein 1)
- RFC3 (replication factor C subunit 3)
- RFC4 (replication factor C subunit 4)
- RFC5 (replication factor C subunit 5)
- RRM2 (ribonucleotide reductase regulatory subunit M2)
- RUVBL1 (RuvB like AAA ATPase 1)
- SCD (stearoyl-CoA desaturase)
- SDC2 (syndecan 2)
- SDF2L1 (stromal cell derived factor 2 like 1)
- SERPINE2 (serpin family E member 2)
- SFN (stratifin)
- SFXN1 (sideroflexin 1)
- SKP2 (S-phase kinase associated protein 2)
- SLC43A3 (solute carrier family 43 member 3)
- SLPI (secretory leukocyte peptidase inhibitor)
- SMAD1 (SMAD family member 1)
- SNRPA1 (small nuclear ribonucleoprotein polypeptide A')
- SNRPF (small nuclear ribonucleoprotein polypeptide F)
- SRM (spermidine synthase)
- SRPRB (SRP receptor subunit beta)
- STRA13
- TCL1A (TCL1 family AKT coactivator A)
- TFDP1 (transcription factor Dp-1)
- TFRC (transferrin receptor)
- TIPIN (TIMELESS interacting protein)
- TLCD3A (TLC domain containing 3A)
- TMEM47 (transmembrane protein 47)
- TRIP13 (thyroid hormone receptor interactor 13)
- TUBB2A (tubulin beta 2A class IIa)
- TUBB6 (tubulin beta 6 class V)
- TUBG1 (tubulin gamma 1)
- TYMS (thymidylate synthetase)
- UBE2E3 (ubiquitin conjugating enzyme E2 E3)
- UCHL3 (ubiquitin C-terminal hydrolase L3)
- YWHAB (tyrosine 3-monooxygenase/tryptophan 5-monooxygenase activation protein beta)
- ZWINT (ZW10 interacting kinetochore protein)
